# LJP006 MCF10A 3H-BI-2536-0.37

Organism: Homo sapiens
Source: Enrichr library LINCS L1000 Chem Pert
Set type: genes differentially expressed after treatment with a drug or compound
Resource: https://clue.io/

Up-regulated or higher (82):
SKAP2 GSTM3 TMEM45A MBOAT7 GATA6 PPP1R15A GAD1 GALC OLFM1 H2BC7 NPR3 RGS4 IFI6 H2AC6 CHI3L1 EGR1 CCN2 EEF1A2 FOSB NR4A1 RARRES1 INSIG1 CXCL13 CDKN1A IFI27
HSPA1A PMAIP1 KLF4 MEF2C SERPINA5 DNAJB1 EPHA3 ATF3 SERPINA3 DNAJC6 CHGB SNAP25 PRKAR2B ASMTL HSPB8 NPTX2 SFN CCN1 PAPSS2 LDLR NR4A2 RPS4Y1 EGR3 NRGN LIMCH1
H2BC12 GADD45B PMP22 AKAP8L KCNK3 MTSS1 ADAMTS1 RPL37A KDM5D EIF1AY NEFH H2BC12L JUNB PIR GPNMB SCRG1 SULF1 FZD7 ID2 NEBL S100P BST2 NTRK2 LAMP5 HSPA6
ALDOC STXBP1 KIF2C CCDC85B H2BC5 CTTN DDX3Y

Down-regulated or lower (53):
- ADRB2 (adrenoceptor beta 2)
- ALOX5 (arachidonate 5-lipoxygenase)
- AREG (amphiregulin)
- ARL4C (ARF like GTPase 4C)
- CA12 (carbonic anhydrase 12)
- CASP1 (caspase 1)
- CCL20 (C-C motif chemokine ligand 20)
- CCNB1 (cyclin B1)
- CD74 (CD74 molecule)
- CNIH4 (cornichon family member 4)
- CREB1 (cAMP responsive element binding protein 1)
- CXCL8 (C-X-C motif chemokine ligand 8)
- EREG (epiregulin)
- F2RL1 (F2R like trypsin receptor 1)
- FAS (Fas cell surface death receptor)
- FBN2 (fibrillin 2)
- G0S2 (G0/G1 switch 2)
- GLIPR1 (GLI pathogenesis related 1)
- HMGA2 (high mobility group AT-hook 2)
- HOXA10 (homeobox A10)
- IARS2 (isoleucyl-tRNA synthetase 2, mitochondrial)
- IGFBP2 (insulin like growth factor binding protein 2)
- IL1B (interleukin 1 beta)
- INAVA (innate immunity activator)
- JADE2 (jade family PHD finger 2)
- KYNU (kynureninase)
- LPAR1 (lysophosphatidic acid receptor 1)
- LRIG1 (leucine rich repeats and immunoglobulin like domains 1)
- MDK (midkine)
- MET (MET proto-oncogene, receptor tyrosine kinase)
- MME (membrane metalloendopeptidase)
- MMP3 (matrix metallopeptidase 3)
- MYC (MYC proto-oncogene, bHLH transcription factor)
- PDZK1IP1 (PDZK1 interacting protein 1)
- PERP (p53 apoptosis effector related to PMP22)
- PHLDA1 (pleckstrin homology like domain family A member 1)
- PLAC8 (placenta associated 8)
- PRPF4 (pre-mRNA splicing tri-snRNP complex factor PRPF4)
- RAD23B (RAD23 nucleotide excision repair protein B)
- RFC2 (replication factor C subunit 2)
- SALL1 (spalt like transcription factor 1)
- SERPINB2 (serpin family B member 2)
- SINHCAF (SIN3-HDAC complex associated factor)
- SLC39A8 (solute carrier family 39 member 8)
- SMAD1 (SMAD family member 1)
- TBX2 (T-box transcription factor 2)
- TFPI2 (tissue factor pathway inhibitor 2)
- TMEM158 (transmembrane protein 158)
- TOR1A (torsin family 1 member A)
- UCHL1 (ubiquitin C-terminal hydrolase L1)
- WNT5A (Wnt family member 5A)
- WT1 (WT1 transcription factor)
- XIST (X inactive specific transcript)
